# Mrna Changes Ccm3-Deficient Endothelial GSE137425 1

Organism: Homo sapiens
Source: Enrichr library RNAseq Automatic GEO Signatures Human
Set type: genes differentially expressed between conditions of a GEO RNA-seq study

Up-regulated or higher (250):
LAMC2, ARL4C, RHOC, PPP2R2C, SULF2, PTPRM, KITLG, MTARC2, LAMA3, HYAL1, ABI3, ALS2CL, KCNK6, PLEKHA6, NPEPPS, ADAMTS4, KBTBD8, PODXL, KCNMA1, SCN8A, EDEM2, NIPAL3, SPTLC2, DTX3L, IL6R,
TXNIP, FAM24B, PLCB2, AHRR, OAF, LGALS9, HOPX, SLC44A2, PSMB8, THBD, AOPEP, NOTCH4, ARHGAP23, NAGA, BST1, GJB2, NIPAL2, TRIB1, UPP1, NDRG1, S100A6, TEK, CCDC69, SERPINB1, APOL3,
DNAI4, DGKA, PRSS3, MYZAP, STING1, UBE2F, HDAC1, CTSL, ASS1, ATG9B, GNGT2, SPTA1, IRF1, SLCO2A1, LCN6, NGEF, BMERB1, CMKLR2, EHBP1L1, ZNF185, GSTO1, SERPINB6, AC027612.6, TLNRD1, C1orf115,
MPZL2, DUSP4, ABLIM3, SPRYD3, IFIT2, MMRN2, HSPA12B, KLF4, FIG4, STARD8, DYSF, GNAZ, SYNPO, ADGRF5, FAM167B, SH3BGRL3, FBP1, FAM167A, ZBTB46, RNF125, CAPRIN2, CHST2, S100A4, NOVA2, ADRB2,
GPD1L, ITPR3, PPP1R13B, ANKS1A, CCM2L, AK4, SH3RF3, ATP8B2, PLAU, STPG1, C3orf36, LRRC32, CTSH, PRICKLE4, HLA-B, TBC1D2, DDX10P1, DHH, SQOR, SHFL, DNAJC1, GPR17, KAZN, LDLRAP1, NT5E,
IFITM2, CFLAR, DNAH2, FLI1, RP11-507K12.1, CAMKK2, LPCAT1, TSPAN18, IL6, GIMAP1, HEG1, NHSL3, HID1, ME3, ZNF438, EZR, WARS1, MALL, FOSL1, BRI3, UCP2, ICAM1, TSPAN1, VAMP5, ZNF366,
MBNL3, SLC44A5, P2RY2, TRIM21, ADGRL2, CMAHP, SULT1A4, CPE, TRNP1, CERT1, AKAP12, ANXA11, MYOF, RAPGEF5, FCN3, SP6, NEDD4L, CTD-2574D22.6, ICAM2, C10orf55, EPN3, S100A13, SOX13, RBMS2, MYCBPAP,
HSD17B2, GPR162, GIMAP2, SH3BP5, PDE2A, LETM2, DPYSL2, RNASE1, LPCAT4, RPH3AL, OSMR, NCF2, CRNN, PDK4, HLA-E, TRIM25, TEAD4, GBE1, CARMIL1, GIMAP6, ITGA6, CAMK2D, GSDMC, GALNT12, KDR,
HLA-C, PROS1, PLK2, FAM107A, HSD3B7, NPC1, GRAMD2B, SYNJ2, DNASE1L1, PLAAT4, ABLIM1, ABCG2, S100A11, CAV1, SLC8B1, SEC16B, KLF2, ERGIC1, FLOT2, TBC1D8, COMMD3, SYNE3, SH2D1B, FBN2, CD47,
CALCOCO1, ADRB1, SIGLEC16, ANXA3, TUFT1, LMO7, ANO4, CRACD, DENND4B, MTMR9LP, BCAR3, RGS4, RAB11A, BTN3A3, LTF, VSIR, FGFR1, ROPN1L, MTMR11, TNFRSF25, IKBKB, GPRC5A, NANS, NMNAT2, BCL2L1

Down-regulated or lower (249):
SGCE, MAP7D3, SULT1E1, PAK1, RBM24, CCDC152, GBA2, MSMP, ITGA2, CECR2, ZNF732, BDNF, SDK1, STK26, SKIL, SULF1, DKK1, LIMS1, ZNF92, IGFBP7, TLL1, DSE, LRIG1, CYTL1, SACS,
TCF4, COL4A1, PLEKHG2, NRK, BIRC2, TUSC3, MGP, EPHA5, DPY19L3, ASB1, MOV10L1, NCOA2, ROBO1, PLA2G4A, MAF, SMURF2, TGFB2, GALNT10, TRBC2, GDF6, CLCN4, HMGN5, KDM5B, HEY2, SLIT3,
DUXAP9, CDK14, RUNX1, BGN, SDC2, MTHFD2, RNF24, FBLN5, UBASH3B, FAXC, SV2A, SEC22B, KLHL13, TXNDC5, AMPH, EDA, CTHRC1, CEP170, B4GALNT1, ARMCX2, SPECC1, NBEAP3, ZNF516, MAL2, SLC35F2,
SLITRK4, KIT, TUBB2B, GMFB, ANGPT2, PLPP4, ULBP1, SLC30A3, CAP2, STC2, LRRC17, MMP10, CLMN, SLC7A14, CCDC3, EPB41L3, CERS6, AADAC, PEG10, ADGRA3, SUSD5, ITPR2, DMD, MCTP1, DAAM1,
COL12A1, TRPC4, ST8SIA4, ARHGAP18, ISOC1, POSTN, CHRNA6, CD69, KCNG3, PRKG1, GULP1, INHBA, EDIL3, GPC2, MYO1B, MICAL2, DLC1, PDE3B, PCSK6, ZNF704, ARL5B, MGARP, IL18BP, GRB10, FLRT2,
DPYSL3, RNF152, FAM174B, ALOX5AP, CACNG8, PARD3, KCTD16, ZNF462, MYO1D, GCNT1, PSAT1, ALDH1A1, ZNF275, MANBA, MAGED4B, NEXN, NLRP14, CAMK1D, BST2, BMP4, ATP13A3, GK, ZNF711, BTAF1, PLOD2,
SIX2, TNFRSF19, FAM43A, INSYN2B, ITGAV, PRPS2, AC006486.9, PLXNA4, OSGIN2, PAWR, NOL4L, SYNGR1, PRRC1, SDC4, ZNF618, RNF41, CEP126, RGS5, SIM1, NEGR1, BPGM, GDF7, TP53I11, PGM2L1, PHTF2,
DHRS9, BASP1, NEB, NRXN3, AMTN, TSPAN13, DIO2, SMAD6, PHGDH, ABCA8, FGF5, MAGED2, ADAMTS12, STAC, ARID5B, SLC9A7, LMAN1, ALCAM, TSPEAR, ITSN1, PTK7, F2RL1, TRO, DIRAS1, ROBO2,
AC112198.1, SH3BP4, DCHS1, TET2, YIPF5, DCAF12L1, P4HA3, ABCA6, CCDC68, CDH12, ALPK3, CNR1, F2RL2, WIPI1, UBXN7, SP8, CRISPLD1, CBLN2, LYPD1, SEPTIN5, CCDC80, RNF121, DCBLD1, ID3, SLC7A2,
AUTS2, BDH1, TMEM47, CADM3, CHST15, FABP4, SLC25A34, NHSL1, FN1, GLIPR1, POU4F1, HYOU1, ELL2, CCDC85A, GLDC, HMGA2, CBLB, HMCN1, ZBED10P, AASS, CABLES1, GATA6, RNF150, SORT1

Study: GSE137425
